# UBTF (DataSet_02_198)

Organism: Homo sapiens
Source: KnockTF
Method: differential expression after knockdown or knockout of a transcription factor or cofactor; direction is not given

Most changed genes, in the source's order (500):
ROBO1 PRUNE2 NPAS2 PRKN ZBTB16 FBN3 ARHGEF33 SEMA3E GGT5 CSGALNACT1 ADCY4 PIGR PAPPA2 DISP3 CD160 SERPINE2 STAB2 RAPGEF4 SEPTIN3 TMEM63C MAN1C1 GLRA3 ACTC1 PRKD1 BRSK2
CFAP299 CDHR4 SLC5A12 CNGA1 COL5A1 GRIN1 TRIM72 REPS2 GHRL LRRC32 GCNT3 PDE6B ABCA9 KRT222 CDH12 CTLA4 RUNX1T1 ABCA1 HES2 LRP3 SHANK2 SCUBE2 COL10A1 C10orf105 VRTN
KIF17 HMGA2 TEX28 ARAP2 DSC1 RPS6KA2 AMIGO3 SATB1 ADHFE1 LTF NECTIN4 OR2A20P ITGAL DRD2 PLN AMZ1 COL9A1 MYL11 APP PDE1C CLEC4M ZDHHC1 ADAMTS17 ADAMTS10 HSD17B3
FAM169A H4C4 MGAT5B A2M DOCK5 KCNC1 MMP13 LPAR6 RGS18 SCN7A ZSCAN23 KLF15 CD14 DTNB DGCR5 TDRD6 CYP4F2 PLS3 CAGE1 NEU4 GPR22 CDH26 HSH2D LRRC43 KLK4
LY86-AS1 CDK15 SH3RF1 MYRF-AS1 GJA3 LEFTY2 P2RX2 EPHA1 SLC2A9 COPZ2 ADCYAP1R1 NINL NLRP12 XKR6 CHRNG NBEA LIAT1 CALD1 SOX4 DCN BEST3 KCNMB4 NLRC5 OSCP1 SLC49A3
TTC39C CALR3 IRGM SSPOP NXN GBP3 LSP1 ARHGEF17 RAG2 GDPD4 CEACAM21 DNMT3L LMCD1 ITGA10 ZBTB32 SLC23A3 GZMB ANKAR IFNK VIPR1 DPYD WFDC3 PPP1R3C LGALS4 MYO3A
SLC1A1 FBXO43 CLVS1 IGFL4 PCSK5 SGCG PTPRZ1 PTPRE F2RL1 ZNF415 SYN3 ZFP28 LINC02145 TEKT5 SH2D7 ZFHX2 DISP2 BEGAIN ABAT CSH2 DNAH6 FGD3 CD79B IGFN1 TMPRSS3
NCF2 SAMD11 CABLES1 INSR CCNP C2orf72 TIPE2 FBLN2 GSTA2 MTNR1A SYNPO2L VAMP5 SCAMP5 S100A9 KLHL35 TFF3 ABI3BP KCNJ15 NRXN3 SPP1 APOF AS3MT SLC22A1 TMEM151B PRDM16
CXorf58 DNAH7 CBLN1 CYP26B1 PLEKHG3 MRO ADAMTSL3 PADI4 FAM111B HP CALCRL HAVCR1 ALOXE3 SBK1 ENTPD2 ATP8B1 KCNA7 CHD5 S100A7A PLA2G4A SKAP1 PRPS1L1 QRFP COL5A2 CIMAP1D
KLRF1 RGL4 PURG ALS2CL FCER1G PCDHGA4 PDGFRB GRIP1 TERC PFKFB1 USP43 F10 ADORA2A MYO1A MFAP3L KLK10 CXADR DNAAF8 YWHAH-AS1 LYPD4 DRC3 SLC13A4 FAM180A GTF2A1L TMEM132A
SPMIP5 RASL10A CACNA1C KCNMA1 VSNL1 LARGE1 KLHL25 SVIL SPAG17 SLC67A1-AS NEDD9 NOX1 CD79A OMP MS4A2 TACC2 ZNF556 WWTR1 TMPRSS15 SGCB KLHDC1 GEM LOC100129138 ARHGEF5 FXYD1
CHAD ZFP37 CTHRC1 EPHB2 PRTG NIBAN3 NPR1 SULT1C2 JPH4 TEX56P KLF7 OR1F1 WFS1 C1orf21 AFF2 LRFN3 SNORA24 MASP1 AZU1 S100A2 CARMIL1 THRSP GAL3ST2 COL3A1 KCNE1
B4GALT6 DLL4 DNAH12 NR3C2 NPB SPINK1 SDC2 NCR1 ATP2B3 ALDH3A2 CDH17 SP140 ENAM IFIT5 IL34 KIF5C UGT2B7 LOC152225 RRN3P2 SOX21 DAAM2 BMP6 FRZB LMOD2 FADS6
SLC26A9 PAG1 DUOX2 AFAP1L1 PRSS12 KCNV2 GRIN3A TRIM10 MYH7B SMAD9 PAQR5 ABLIM1 CATSPERG GSTO2 CP BDH1 ASB15 H4C1 LYPD5 RPSAP9 OR2AG2 SFRP5 TNFRSF6B RASD2 RANBP3L
MESP2 ENPP1 IL17REL ANKRD35 DUSP15 TTYH1 STON1-GTF2A1L EPHA2 CAMK2A SLC6A12 DMRTB1 ADAMTS9 HOXA1 SYT1 ANKRD31 ABCC6 TSHZ2 NRN1L CIDEB KCTD17 PPP3CA-DT PCSK1N CTNNA2 ZNF385D ZP1
STRA6 ANK2 ROPN1L A2ML1 CARMIL3 SCARF2 FARP1 CLTRN SGK2 MYLK2 TNFSF12 TRIM2 RASGEF1C SCGN GJA5 ITIH4 OGFRL1 PSD3 NKAIN1 DCDC2 STEAP2 HSPA12A MYO1H SMAD1 CIMAP1B
FSCN2 DIO1 RGS9 SH3D19 WNT4 HPX ATP6V1G2 ACTA2 ZNF880 KIAA0319 GPC5 LRRC36 LPO FGL1 PLVAP SIGLEC7 IFIT1 SPSB1 SCNN1A RASAL1 PGLYRP3 SFTPB GAP43 B3GNT3 CPB2
IL1B BAIAP2L2 SLC1A7 ATAD3C TEX14 TMEM163 RASEF CFAP92 SPATA13 OR2A4 RYR2 LOC613037 SLC4A11 P4HTM CCDC146 GPR18 CDHR3 FAM131C FSTL5 SRGAP3 CD74 CHRNA3 PERP PPP1R1B KNDC1
PRSS30P C11orf42 TRIM15 HOXD8 SLC7A4 PALM2AKAP2 SYCP2 CNIH2 LOC401127 INCA1 LINC02381 OR7C1 KRT2 H3C7 TCN1 PRRG2 C22orf15 DDAH1 HPD SPATA6 EPS8 TBC1D3B NTS AVPR2 MFAP4
PRSS3 STK31 ASAH2 VASH2 LRRN2 APOA2 TMEM139 CIITA ALDH1L1 ARHGDIG DNAI4 CACNA1G EPB41L3 GRHL2 DTX4 GHR EPHA4 MUC5B LGR5 TNFRSF11A SLC5A10 LOC100128398 RIMKLA PLA2G4E HRH1
